Set: Isocorydine_A-427
Species: Homo sapiens
Database: Harmonizome dataset Tahoe Therapeutics Tahoe 100M Perturbation Atlas
Description: Isocorydine perturbation in A-427 cell line (Tahoe Therapeutics)
Set type: drug perturbation
Association: gene-drug perturbation associations by differential expression of gene following drug perturbation
Measurement: gene expression by RNA-seq

Increased expression (100):
- AREG (amphiregulin)
- TPM3 (tropomyosin 3)
- HSP90AB1 (heat shock protein 90 alpha family class B member 1)
- HNRNPA2B1 (heterogeneous nuclear ribonucleoprotein A2/B1)
- SMC4 (structural maintenance of chromosomes 4)
- PCBP2 (poly(rC) binding protein 2)
- MKI67 (marker of proliferation Ki-67)
- PABPC1 (poly(A) binding protein cytoplasmic 1)
- RTN4 (reticulon 4)
- DST (dystonin)
- HSPA9 (heat shock protein family A (Hsp70) member 9)
- RPS12 (ribosomal protein S12)
- VMP1 (vacuole membrane protein 1)
- HSP90B1 (heat shock protein 90 beta family member 1)
- P4HB (prolyl 4-hydroxylase subunit beta)
- YAP1 (Yes1 associated transcriptional regulator)
- PDE4D (phosphodiesterase 4D)
- EGR1 (early growth response 1)
- HMGA1 (high mobility group AT-hook 1)
- TMEM41B (transmembrane protein 41B)
- RRM2 (ribonucleotide reductase regulatory subunit M2)
- SEMA3A (semaphorin 3A)
- CALR (calreticulin)
- PITPNC1 (phosphatidylinositol transfer protein cytoplasmic 1)
- RAB7A (RAB7A, member RAS oncogene family)
- HNRNPA1 (heterogeneous nuclear ribonucleoprotein A1)
- OLR1 (oxidized low density lipoprotein receptor 1)
- SFPQ (splicing factor proline and glutamine rich)
- HSPA8 (heat shock protein family A (Hsp70) member 8)
- POLR2A (RNA polymerase II subunit A)
- POTEF (POTE ankyrin domain family member F)
- EDARADD (EDAR associated via death domain)
- NLGN1 (neuroligin 1)
- EEF1G (eukaryotic translation elongation factor 1 gamma)
- MYL6 (myosin light chain 6)
- VASP (vasodilator stimulated phosphoprotein)
- CCN2 (cellular communication network factor 2)
- ENO1 (enolase 1)
- PFN1 (profilin 1)
- CMIP (c-Maf inducing protein)
- CLTC (clathrin heavy chain)
- RPL13A (ribosomal protein L13a)
- ERO1A (endoplasmic reticulum oxidoreductase 1 alpha)
- GANAB (glucosidase II alpha subunit)
- MTHFD2 (methylenetetrahydrofolate dehydrogenase (NADP+ dependent) 2, methenyltetrahydrofolate cyclohydrolase)
- JMJD1C (jumonji domain containing 1C)
- DNAJC5 (DnaJ heat shock protein family (Hsp40) member C5)
- PDGFC (platelet derived growth factor C)
- RPS2 (ribosomal protein S2)
- LDHA (lactate dehydrogenase A)
- HUWE1 (HECT, UBA and WWE domain containing E3 ubiquitin protein ligase 1)
- HNRNPH3 (heterogeneous nuclear ribonucleoprotein H3)
- ADIPOR2 (adiponectin receptor 2)
- SPTBN1 (spectrin beta, non-erythrocytic 1)
- MYH9 (myosin heavy chain 9)
- WWOX (WW domain containing oxidoreductase)
- KTN1 (kinectin 1)
- SCD (stearoyl-CoA desaturase)
- CRIM1 (cysteine rich transmembrane BMP regulator 1)
- ASPH (aspartate beta-hydroxylase)
- EEF2 (eukaryotic translation elongation factor 2)
- TRA2B (transformer 2 beta homolog)
- PHLDA1 (pleckstrin homology like domain family A member 1)
- DCBLD2 (discoidin, CUB and LCCL domain containing 2)
- MARCHF4 (membrane associated ring-CH-type finger 4)
- RPL3 (ribosomal protein L3)
- SEMA3C (semaphorin 3C)
- HIVEP2 (HIVEP zinc finger 2)
- FNDC3B (fibronectin type III domain containing 3B)
- NHSL1 (NHS like 1)
- EIF4B (eukaryotic translation initiation factor 4B)
- NUMA1 (nuclear mitotic apparatus protein 1)
- NR4A1 (nuclear receptor subfamily 4 group A member 1)
- NCAPD2 (non-SMC condensin I complex subunit D2)
- EIF3A (eukaryotic translation initiation factor 3 subunit A)
- ATP11A (ATPase phospholipid transporting 11A)
- SPATS2 (spermatogenesis associated serine rich 2)
- NUP58 (nucleoporin 58)
- YBX1 (Y-box binding protein 1)
- AGAP1 (ArfGAP with GTPase domain, ankyrin repeat and PH domain 1)
- MAP1B (microtubule associated protein 1B)
- MACF1 (microtubule actin crosslinking factor 1)
- NFAT5 (nuclear factor of activated T cells 5)
- NCOR2 (nuclear receptor corepressor 2)
- SET (SET nuclear proto-oncogene)
- UAP1 (UDP-N-acetylglucosamine pyrophosphorylase 1)
- ATAD2 (ATPase family AAA domain containing 2)
- FUBP1 (far upstream element binding protein 1)
- BRD2 (bromodomain containing 2)
- KPNA4 (karyopherin subunit alpha 4)
- RCOR1 (REST corepressor 1)
- ZNF146 (zinc finger protein 146)
- DIAPH3 (diaphanous related formin 3)
- RPS3 (ribosomal protein S3)
- DDIT3 (DNA damage inducible transcript 3)
- BRD4 (bromodomain containing 4)
- HDGF (heparin binding growth factor)
- RPL37A (ribosomal protein L37a)
- ATP2A2 (ATPase sarcoplasmic/endoplasmic reticulum Ca2+ transporting 2)
- LAMC1 (laminin subunit gamma 1)

Decreased expression (100):
VIM, TMSB10, PTMA, ALDH1A1, FTL, RPLP1, MYL12B, CCT4, NPM1, RPS24, GNAS, CXADR, CLDN1, PCDH7, IFIH1, RPLP0, S100A6, BIRC6, RPL31, HSPD1, RPL34, KDM3A, MGAT4C, AHNAK, ZNF804A,
ZBTB20, SLC25A36, RPS5, RSL1D1, RPL19, LMO7, VDAC1, RPS4X, PTGES3, TMEM131, PARK7, DKK1, CCND1, CDK6, NPR2, RPS20, EIF1, LOC112694756, DLC1, HMGA2, RPL4, AP3B1, H1-0, RPL32, RAD21,
BCHE, HSPA5, NOLC1, MMP12, PNRC1, PJA2, RPL27A, PCNP, HSPB1, YWHAZ, SF3B2, KMT2E, CALM1, HERC4, CALM2, EIF2AK1, GAPDH, EIF4A1, ARL6IP1, UQCRH, ARB2A, CCT8, LARS1, RPS16, BZW1,
ERRFI1, TUBB, PTMS, KLHL24, ATP5F1B, RPL12, CUBN, SEPTIN7, ADGRG6, CBX3, MED13, BTG3, KRR1, ROBO2, TRPM7, TOMM20, MDM2, RPL39, EHBP1, SMCHD1, RPL14, CCT6A, RPL8, LMAN1, SYT1
